# BRD-K06405410_-666_HA1E_6.0_h_10.0_um

Organism: Homo sapiens
Source: Harmonizome dataset LINCS L1000 CMAP Signatures of Differentially Expressed Genes for Small Molecules
Set type: small molecule perturbation
Association: gene-small molecule associations by differential expression of gene following small molecule perturbation
Measurement: gene expression by L1000 assay

Increased expression (78):
ZFP36L1, XBP1, CD55, CCND2, SCUBE2, YES1, TOX3, DSC2, ARHGEF2, SRC, MSMO1, TM4SF1, TNIP1, SPINT1, SCNN1A, TUBB2B, CRABP2, CEBPB, PHLDA1, PEG3, CLIC5, CHI3L1, ZIC1, MDK, NT5E,
REG1B, AREG, SPRY1, CD52, EMP1, CBS, TGFA, TRIB3, DDIT3, PCK2, ITFG1, G0S2, SLC2A3, CLDN3, ANPEP, PRKCI, MT2A, SCD, HERPUD1, HK2, SST, PGK1, ISG20, CHD7, DUSP5,
MME, 1060P11.3, GNAS, MMP3, HMOX1, R3HDM4, CLDN7, BEX4, PLSCR3, DDIT4, STC2, PRR7, RGCC, PEG10, ECM1, UPP1, RPS6KA2, MT1X, ASNS, MARCHF6, FDFT1, ARL4C, ASAP2, RAP2A, CCNG2,
WSB1, COL6A1, MYO1B

Decreased expression (32):
ARID5B BAX BCL7B CD58 CNPY3 CSGALNACT1 CTSH CYTH1 DAPK1 DDX10 DKK1 ERAP2 FOSB FYB1 HOXC6 IKZF1 KRT7 MYB NR2F2 OPN3 PLAGL1 PTPRN2 RARRES1 REEP1 RGS4
SERPINB3 SLPI STAR TCN1 TFAP2B TLR4 TNFSF10
